Organism: Homo sapiens
Source: Enrichr library LINCS L1000 Chem Pert
Set type: genes differentially expressed after treatment with a drug or compound
Resource: https://clue.io/

Up-regulated or higher (152):
AAK1, ADCY2, ADCYAP1, ADD3, ADH5, AKAP8L, AKAP9, AMT, AMZ2, ANGPTL2, ANK1, ANKRA2, ANKRD12, ANKRD36BP2, ANO2, ANP32A, AP2S1, AP3S2, APEH, APOO, ARPC2, ASRGL1, ATG12, ATN1, ATP6V1E1,
AURKA, B3GALT1, BAP1, BBX, BNC2, BSPRY, C11orf71, C2orf42, C3orf52, C5, CALM3, CASKIN2, CASP1, CBL, CCDC59, CCL25, CCT8, CD24, CD74, CD81, CDH15, CDH3, CDHR1, CENPI, CFH,
CHRNA9, CIB2, CLN3, CORO1A, CPN1, CRB1, CROCC, CYB5B, CYP2R1, CYP3A43, CYP46A1, DDB2, DHFR, DICER1, DNTTIP2, DOCK9, DTNA, DYNC2LI1, DYRK1B, E2F4, EDDM3A, EFCAB11, EHD1, EHD2, EIF1AX,
EP300, EPAS1, ERLIN1, ETHE1, FAM131B, FN1, GALNS, GAPDH, GEMIN4, GNA11, GNAQ, GNAS, GPAA1, GREM2, GRID2, GRK4, GYG2, HAVCR1, HEG1, HEMK1, HEXA, HEXIM1, HIGD1B, HNF4G, HSP90B1,
HSPH1, IDH2, IFNA2, IGFBP1, IGFBP2, IGHM, ISOC1, KAT7, KLHL21, LMF2, LOXL1, MAPKAPK5-AS1, MELK, MNAT1, MROH9, NPFFR1, NR0B1, NREP, NUP93, PDIA6, PHGDH, POLD4, PPIG, PRCP, PRY,
PTK2B, PWP1, RBM15B, REG1CP, RETREG2, RFC2, RFC5, SLC19A4P, SLC27A3, SNCA, STK25, STX1A, TERF2IP, TMCO1, TMEM258, TRIM13, TSEN2, UBE2C, UBE3B, UBQLN2, URI1, USP22, VIPAS39, VWA7, XPO7,
YJU2, ZNF586

Down-regulated or lower (100):
ATXN2L, EHBP1, LINC01565, ADM, NPR1, RRP1B, CPN2, CHD8, ACOX1, BMP10, IQGAP1, PEX1, DDAH1, TEAD3, DMWD, B9D2, FDFT1, COPS7B, COL4A3, C1orf35, TDRD3, OAZ2, DDR2, MAPKBP1, BAD,
RREB1, H2BC5, ALDH6A1, FCMR, CEP164, NIBAN1, PTPN21, AFF1, NSUN6, AXIN1, CTAG2, SLC14A2, SLC26A1, CARD8, CHD7, NR1H2, KRT31, CIB2, FBXW10B, TSC22D3, XBP1, TBPL1, GCLC, PPIA, KDM3B,
NPR2, AKT3, ADCY9, ESRRA, LAMB4, COLGALT2, DAXX, CDC16, AUP1, AICDA, CYP51A1, LSR, AGXT, MTCL1, PGM1, COL2A1, MTERF3, TMT1A, ACSBG1, LOC100506162, CLDN15, GNAI3, GNAT1, PPIL2, BBS4,
OPRM1, JADE2, KRT10, KAT8, PRPF18, DAB2, ARIH1, NAV2, AMDHD2, EPOR, PPFIBP2, ATF5, OR10J1, ALDH7A1, ZNF407, ASB8, CACNA1I, IARS2, ARHGEF17, ERG28, TMEM106C, KCNQ3, CCL4, LAMP2, RAC2

Set: CPC006 OV7 6H-chemistry 2804-10.0
